Gene list: CAMKK2 knockdown 96h A549
Species: Homo sapiens
Database: Enrichr library L1000 Kinase and GPCR Perturbations
Set type: genes differentially expressed after knockdown, knockout, mutation or overexpression of the named gene
Resource: https://clue.io/

Up-regulated or higher (300):
ACE, ACTN3, ADAM18, ADAMDEC1, ADAMTS20, ADAMTS6, ADCY2, ADCY9, ADCYAP1R1, ADGRF1, ADORA2B, AGGF1, ALMS1, ALOX15, ANKFY1, ANKRD34C, APBB1IP, ARHGEF15, ARHGEF17, ARSD, ASB4, BICDL1, BTC, BZW2, C1orf54,
C3orf36, C5AR2, CA5A, CA5B, CABP5, CACNA1C, CAMK1G, CAMTA2, CARD9, CCDC71, CDADC1, CDH7, CDHR2, CEBPE, CENPO, CEP152, CFAP44, CHML, CLTCL1, CNOT2, CNOT4, CRELD1, CSN2, CSNK1D, DENND1A,
DIAPH2-AS1, DKFZP547G183, DLGAP2, DMPK, DOC2A, DOK5, DRC11, DRD1, DSPP, DTNA, DTX2, DUX4L8, DYNC2I1, EDN2, EIF5B, ELAC1, ELAC2, EML2, ERC2-IT1, ESRRB, ETV3, EZH1, FAM168B, FAM224A, FGF2,
FGF22, FLJ11292, FOLR3, FOXP3, FTO, FZD8, GABRA3, GABRA6, GABRG2, GALR1, GCNT4, GFI1, GLI2, GLP1R, GNAO1, GOLGA6A, GPR50, GPR6, GPR75, GPR85, GRIA3, GRM8, GSTM2, GTF2F2, H1-5,
H2AC15, H2BC3, H3C6, H4C1, H4C13, H4C2, HCG4B, HDC, HEXA-AS1, HIC2, HNRNPC, HOXA6, HP, HRH4, HTR7, HTR7P1, HYAL4, HYDIN, IBA57, IDUA, IGF2-AS, INTS1, ITGAX, KCNG2, KCNN3,
KIAA0930, KIAA1654, KIR3DX1, KLF17P1, KTN1, LARP7, LATS1, LCOR, LILRB3, LIM2, LIMK2, LOC100130331, LOC100294145, LOC92249, LPAR4, LPCAT4, LRP12, LRRC19, LY6G6D, LY6G6E, MACROH2A1, MAD1L1, MADCAM1, MAG, MAGIX,
MAML3, MAP1A, MAPK11, MAPK8IP1, MAPRE3, MATK, MATN1, MGC12488, MMP27, MOGAT2, MRPL41, MSI1, MTRF1L, MYH1, MYO15A, MYO1F, NBR2, NCKAP1, NCOA1, NDUFAF7, NF2, NHERF4, NME8, NPEPL1, NPY4R,
OCLM, OMG, ONECUT1, OR10H1, OR2B2, OR2H2, OR6A2, OR7C1, OSBPL2, P2RY4, PACS2, PADI2, PAWR, PCDH11X, PCDH11Y, PCYOX1, PDE12, PEX5L, PLA2G2E, PLAAT2, PLCB2, PLXNB1, PNMT, PNO1, POLH,
PPP1R12B, PPY2P, PRDM10, PRKACB, PRMT8, PRR3, PRUNE2, PSG11, PSG3, PSG6, PURG, QTGAL, R3HDM1, RAB11B, RAB40C, RBM12B-AS1, RBM26, RBM4B, RCAN1, RDH8, REN, RFPL1S, RFX2, RFX3, RGS12,
RGS5, RHOBTB2, RNF115, ROCK2, RPA4, RPS6, RSF1, RUNX2, S1PR5, SCIN, SCNN1G, SEPTIN4, SGTA, SH3BGR, SHC1, SHC3, SIGLEC8, SLC25A12, SLC25A30, SLC52A1, SLC6A9, SLC9A7, SMC6, SMCP, SNTB2,
SNX15, SOX17, SPACA1, SPAG11A, SPAG8, SREK1IP1, STRN, SYN3, SYNC, SYNM, TAF7, TAS2R14, TAS2R7, TBC1D29P, TBX1, TBX6, TCF20, TCL6, TGFB2, TMEM151B, TMEM177, TMEM74B, TNFRSF8, TNFSF14, TNP2,
TRAM2, TRIM48, TRPC7, TTLL1, TXNIP, UBQLN4, UNC13A, USB1, VHL, VN1R1, VPS53, VSX1, WDR7, WNT2B, WNT8B, WRNIP1, ZBED4, ZC3H7B, ZFHX2, ZFPL1, ZNF124, ZNF155, ZNF287, ZNF768, ZXDB

Down-regulated or lower (300):
SNRPC, UTP14C, TTLL12, STOML2, TSPAN14, EXOC6B, GMEB1, ETV6, RECQL5, KPNA2, CDCA8, BORCS8, STRA6, KIF2A, PYCR1, CACNG1, PSMC1, STK17B, THAP10, LFNG, ZPR1, CCNC, TPI1, PSMD13, ARF6,
NOX5, NRSN2, HRC, CACNA1S, CENPS, TWF2, MDH2, KANK2, CHCHD2, ATF6B, UBOX5, GRTP1, TUBA1C, INAVA, RCE1, MEX3D, EPN1, MICU1, KIFC1, ASF1B, COA4, NT5DC2, RPS12, BRF1, BAG6,
TROAP, C14orf93, NUDT13, CYREN, ZBTB14, THOC5, API5, NLE1, BET1, BIRC5, ANAPC2, SFRP5, SMG6, B3GNT1, CAT, MTMR12, GNAS, ZNF787, MKS1, RPS15, EGFL7, POT1, MOSPD3, PTPN6, SPAG5,
PLCG1, PCBP3, PEX7, HYAL2, SSX3, IKZF4, EBP, KLHL28, ZDHHC6, HJURP, TRIM25, WFS1, GPR20, ANXA10, WDR59, BCL10, SNRNP35, SLC35F5, TRIOBP, G6PD, ACSF2, MOB4, RNASE1, HMGA1, TELO2,
MTO1, PIK3R4, KDM4D, TCF15, F12, RPS10, RPS19, OAS3, CEP192, TMEM187, TWNK, ARMC6, GOSR2, MARCKSL1, STEEP1, SUPT20H, NDUFA7, CNGB3, PIMREG, GRAMD4, POLA2, MON2, ELF3, SEC24C, BTK,
GAMT, TAFAZZIN, RPS3A, CTSL, TPT1, RRM1, CDC25A, NCKAP1L, ERBB3, INTS7, ZWINT, CYP20A1, C1orf159, NUP107, ROS1, TCL1A, MNX1, IRS4, ZGPAT, RHOG, PXMP4, APTX, TUBG1, RMND5B, WDR74,
FANCC, MACF1, PRKAA1, GINS3, CLSTN1, PARP4, MAP1S, MTG1, SLC11A2, PSMA6, RPL24, SAP30L, SLC68A1, LEPROTL1, TRAF2, CHMP5, UQCRFS1, HMCES, TOP3A, BFSP1, RPL7A, DNAJC9, RPLP0, KCNAB3, CHAF1B,
SLC35C1, UNC13B, FAM66D, SASH3, SLC31A1, DPF2, EXOSC2, LENEP, GOLGA4, GSTCD, DHX58, IER2, ATG16L1, IL16, STAT2, LOC254896, WDR45B, ADPRH, RPL30, CBFB, CYTH1, DUS1L, GABPA, ITSN2, AFG2B,
PKP3, NOC4L, NOL9, SLC35E3, ZNF142, UQCRH, CCSER2, FURIN, RHOD, METTL13, PSMB6, GHR, DTX2P1-UPK3BP1-PMS2P11, STK16, NPTXR, ENG, S100A13, DECR2, RPS7, CTDP1, TRAIP, PEX16, UBE4A, DNAJB12, PSMC3IP,
RFC5, RAC2, HCFC1, NFX1, FAM162A, ALDOC, RAC3, ARMC8, LETMD1, LDB2, RPL3, AASS, POGLUT1, GPN3, PCBD1, MPHOSPH10, TBCCD1, PCSK5, PSMB7, SH3BP1, RPS8, PPP4C, PSPH, RABIF, CDK5RAP2,
SMURF1, PLIN2, NAP1L4, BNIP1, SPIB, ALKBH1, FBXL2, TRBC2, URI1, RIBC2, GPRC5C, KIF18A, LOC730227, SPSB3, COPG1, PRKD1, RPLP1, PITX2, MAP2K6, POLB, PORCN, ITGB5, CFAP70, ALKBH4, LHB,
MINAR1, AUNIP, TYMS, CTC1, STEAP1, ANTXR1, ABI2, C1S, SLC37A4, TRIB3, GAPDH, NDUFS1, PRC1, ZNF764, TINF2, TEFM, CTRL, EXO1, ANKMY1, ITGAE, FEN1, CIC, SLC24A1, RPL28, GDF15
